LJP005 A549 24H-neratinib-3.33
Homo sapiens, Enrichr library LINCS L1000 Chem Pert

Set type: genes differentially expressed after treatment with a drug or compound
Resource: https://clue.io/

Up-regulated or higher (57):
AARS1, RHOB, CASP10, ATF4, ARHGEF2, CARS1, VCL, SPINK2, GRB10, YARS1, TPD52, TRIB3, LPIN1, KLF6, MFAP5, SARS1, CBS, ABLIM1, CEACAM6, PCK2, CD55, RHOQ, IGLJ3, TFF1, SLC3A2,
MCL1, PHGDH, NAV2, TPP1, IGKV1-5, NUPR1, CCDC92, PSAT1, FST, IRS2, ASNS, CHAC1, PDE10A, CDK19, TSC22D3, PYCR1, IGHM, UPP1, LAPTM4B, MBP, MAP7, JCHAIN, DAPK1, CAST, GARS1,
DDIT3, FAM30A, MAD1L1, SLC1A4, DPP4, PXDN, DNAJC12

Down-regulated or lower (52):
- DENND2D (DENN domain containing 2D)
- HMGCS2 (3-hydroxy-3-methylglutaryl-CoA synthase 2)
- SPARCL1 (SPARC like 1)
- CHI3L1 (chitinase 3 like 1)
- CCNA2 (cyclin A2)
- C7 (complement C7)
- GPER1 (G protein-coupled estrogen receptor 1)
- CCND3 (cyclin D3)
- KRT6A (keratin 6A)
- MAD2L1 (mitotic arrest deficient 2 like 1)
- SPRY2 (sprouty RTK signaling antagonist 2)
- CSRP2 (cysteine and glycine rich protein 2)
- TSPAN5 (tetraspanin 5)
- CCL2 (C-C motif chemokine ligand 2)
- GGH (gamma-glutamyl hydrolase)
- KCTD12 (potassium channel tetramerization domain containing 12)
- RBP1 (retinol binding protein 1)
- PLAGL1 (PLAG1 like zinc finger 1)
- CCK (cholecystokinin)
- CMTM6 (CKLF like MARVEL transmembrane domain containing 6)
- LEF1 (lymphoid enhancer binding factor 1)
- LTF (lactotransferrin)
- NDP (norrin cystine knot growth factor NDP)
- S100A9 (S100 calcium binding protein A9)
- SFRP1 (secreted frizzled related protein 1)
- SYT1 (synaptotagmin 1)
- RGS4 (regulator of G protein signaling 4)
- RGS2 (regulator of G protein signaling 2)
- TCF4 (transcription factor 4)
- CHI3L2 (chitinase 3 like 2)
- KRT23 (keratin 23)
- C3 (complement C3)
- S100A8 (S100 calcium binding protein A8)
- ADH1C (alcohol dehydrogenase 1C (class I), gamma polypeptide)
- USP6NL (USP6 N-terminal like)
- MMP9 (matrix metallopeptidase 9)
- COL1A2 (collagen type I alpha 2 chain)
- RRM2 (ribonucleotide reductase regulatory subunit M2)
- CYP2E1 (cytochrome P450 family 2 subfamily E member 1)
- MAPK13 (mitogen-activated protein kinase 13)
- LDB2 (LIM domain binding 2)
- ALDH1A3 (aldehyde dehydrogenase 1 family member A3)
- MDK (midkine)
- SRGN (serglycin)
- ARL4C (ARF like GTPase 4C)
- TIAM1 (TIAM Rac1 associated GEF 1)
- LRRC17 (leucine rich repeat containing 17)
- EFEMP1 (EGF-like fibulin extracellular matrix protein 1)
- TGFBI (transforming growth factor beta induced)
- SNAP25 (synaptosome associated protein 25)
- ARHGDIB (Rho GDP dissociation inhibitor beta)
- PLAT (plasminogen activator, tissue type)
